Experiment: TFAP2C SIRNA HUMAN GSE15481 CREEDSID GENE 2892 UP
Species: Homo sapiens
Database: ChEA3 benchmark signatures
Content: genes that go up after a single transcription factor is knocked out, knocked down or overexpressed (GEO study)

Genes (232):
H3C10, SPAG4, ATP10D, TNFSF9, GLA, HLA-B, AHR, GANAB, ENO2, AGR3, CCN1, UGT1A8, H2AC14, H2BW2, TET2, EFNB2, BTN3A2, PALM3, ADM, ID3, SLC24A3, ZNF229, TUFT1, GFPT1, CDR1,
IGSF1, FZD7, CCDC196, SLC38A6, IGFBP5, H2AC6, SGK1, OSMR, DENND10P1, ZNF516, RIN2, FHL1, LCOR, SDCBP, PFKFB3, CYP1A1, LPCAT1, UGT1A6, H2BC21, NAA20, H2AC19, INSIG1, ZNF267, DUSP2, PAPSS2,
ASCL1, WLS, NAMPT, MAP2, CDH26, UGT1A10, GEM, SDR16C5, SMAD9, COMMD8, TPK1, PTGR1, CFL2, IGFBP3, PGR, IGF2R, SYT1, RAD23A, CHMP3, ZNF680, OPN3, GRB14, IGFBP4, CUX1, GDPD1,
TAGLN, TNFRSF21, GNS, CAPN14, DDX24, SYBU, ABCC1, RUBCNL, EEF1A2, TMPRSS11E, MAP1LC3B, MXI1, SCUBE2, H2BC9, FGF13, AKR1C3, PRDX4, LAMC1, ARMCX2, ME1, VCAN, CAV2, NR3C1, TMTC2, AKR1C1,
ANP32D, PDCD4, KLHL21, TP53INP2, ASB12, CPQ, CAV1, LAMC2, G3BP2, BLOC1S5, TFPI, BEX2, LINC00895, DENND5A, GASK1B, H1-2, RNF43, FAM217B, SLC44A2, GYS1, COL3A1, HCP5, SNORA71B, RRAGD, BMP4,
ARRDC3, LRP12, CCL2, NFE2L1, ZNF708, ADAM2, DSG2, ST3GAL5, H2BC8, AGR2, RRAGC, GPNMB, MPP7, ZNF616, UBE2E2, KCTD13, PLEKHH2, MAPK6, MAN1A1, PAM, PDZK1IP1, EGF, PURPL, PCDHGA6, KIFAP3,
GULP1, SLC31A2, TRIM73, SLC19A2, CD55, PLD1, CYP1B1, MALL, SERPINA3, ALDH3A1, CALCR, NSMCE2, CASP7, INHBA, PPARG, EPHX1, ADRB1, ARHGEF3, MATN3, LINC01354, ZNF91, ID2, TMEM117, CRIM1, GALNT2,
TLE5, CCDC92, GDI1, CGN, CXCL8, H2BC4, TUBB2A, H2BC5, GPAT3, IRS2, SRXN1, REEP5, PIP, AKR1C4, TRIM37, H2AC8, OLFML3, ID2B, PLOD2, SAA2, VNN3P, SAMMSON, NPIPB5, HLA-J, THBD,
RTL8C, CAB39L, LCN2, ATP13A2, FAM114A1, ST8SIA4, SAT1, SLC6A8, RAB9A, MAGED1, RAB31, GNPDA1, FST, UGT2B15, AKR1C2, ID4, AHSA1, HMOX1, RIT1, ERO1A, ZNF322, SLC7A11, H4C8, LTBP1, NCSTN,
ZNF117, TIMP2, SCCPDH, VPS26C, CEMIP2, ECI1, KLHL15
